Organism: Homo sapiens
Source: Enrichr library LINCS L1000 Chem Pert
Set type: genes differentially expressed after treatment with a drug or compound
Resource: https://clue.io/

Up-regulated or higher (55):
ADD3, ATF3, CBLB, CCNL1, CDKN1A, DCN, DUSP2, DUSP6, EGR1, EGR3, ETV1, FOSB, GUSB, HMOX1, HNRNPD, IFRD1, ITGA10, ITPR3, JADE2, JUN, KCNK3, KCNN4, KDM3A, KHDC4, KLF6,
KLHL21, KRT14, KRT15, KRT17, LAMB3, LUM, MAFB, MARCKS, MLPH, MME, N4BP2L2, NEAT1, NEFL, NEFM, NPC1, NRCAM, PIK3C3, PTGES, PTN, RSRP1, S100A2, SAT1, SLC1A1, SRD5A1, SRSF7,
STX1A, TBX2, TFPI, VEGFA, ZNF185

Down-regulated or lower (48):
ACTA1, ADI1, BAG2, BID, CCL2, CDC25A, CDK2AP1, CXADR, CXCL10, CXCL11, DDIT4, ECI2, EFHD1, EGLN3, FGFR3, FHL1, GREM1, GSTA1, GSTT1, HMGN3, HSD17B6, HSPA1A, IMPA2, INPP5A, KRT18,
LEF1, NDN, PALLD, PAX6, PDGFC, PECAM1, PON2, RAI14, RNF130, RRS1, S100A10, SDC2, SH3GL3, SLC16A3, SLC27A2, SLC7A5, SUPT4H1, TMEM47, TPD52L1, TPM1, TSPAN12, TSPAN13, VAV3

Gene set: LJP006 HS578T 3H-JW-7-24-1-10
